Organism: Homo sapiens
Source: Harmonizome dataset Carcinogenome Chemical Perturbation Carcinogenicity Signatures
Set type: small molecule perturbation
Association: gene-small molecule perturbation associations by differential expression of gene following small molecule perturbation
Measurement: gene expression by L1000 assay

Increased expression (647):
HMOX1, CXCL2, MTHFD2, PCK2, DDX10, GFPT1, ATF4, AARS1, GLRX, TXNRD1, HBA1, LOC128125814, POLD4, ARHGEF2, SLC1A4, CHAC1, TRIB3, GARS1, CCNA1, DNAJB2, CARS1, SLC7A11, WIF1, VSIG2, IL1B,
SLC3A2, AGR2, SARS1, CXCL3, SQSTM1, TES, ASNS, PSAT1, SERPINE1, PYCR1, XPOT, TRIB1, DDIT4, IFRD1, FYN, CHIC2, YARS1, NIT1, PHGDH, ALAS1, EGR1, EIF4EBP1, CTSL, SHMT2, IER3,
GRB10, GSTZ1, H1-0, NUCB2, HMGCL, CEBPG, ODR4, STX1A, ATF3, G0S2, HERPUD1, HYOU1, LIF, HBEGF, WFS1, PTGS2, SLC35A1, SYNGAP1, GOLT1A, NLRP4, DNAJB9, RAB3GAP1, MARS1, FHL2, ECH1,
CDPF1, INHBE, EDEM1, SIL1, GMPPA, PFDN2, EGR3, CAMTA2, STAMBP, STC2, UPP1, ANKRD11, KLHDC2, STX5, GTPBP2, WARS1, UGDH, LYPLA1-TCEA1, WIPI1, FOS, AZIN2, LARP6, HAX1, HBB, GOLGA3,
IBTK, FICD, NARS1, PRAF2, ATP2B1, ZCCHC8, NUPR1, FOSL1, RBKS, TGIF1, P4HA2, EPRS1, LOC102724560, TRIP4, TERF2IP, RELB, MGLL, MOSPD2, ETNPPL, FNDC4, MAP2K5, ATF6, CCDC92, KDM6B, CHMP4B,
ZFAND1, IL1A, PYGB, COLGALT2, SPX, ZZZ3, SUCO, UFM1, CCL22, KCMF1, SLC43A1, PKIG, STX8, CCPG1, HSPA13, KCTD5, PLIN2, SNAP25, IFI6, ARFGAP3, METTL25B, BABAM2, LRRC8D, MAP1B, SLC30A1,
UFSP2, LOC128125822, OARD1, CREB5, MAN2A1, IGFBP1, PMAIP1, DGKD, BDNF, CD55, DDX50, ANKRA2, SDC4, NMNAT2, PRELID3A, SLC35G2, MAP1LC3B, GCC1, SCFD1, CDK7, DHRS4, ATG101, CASK, EIF2B2, GDF5,
CIRBP, PAPPA2, NT5E, MAFG, TESC, DOCK6, MOK, B4GALT3, NIBAN1, IFT20, ACTMAP, GALE, CHRM3, ARL4D, SOD3, CAPN6, CCDC90B, KRCC1, NAMPT, LIN7A, EFL1, VIPAS39, TRPV4, CPT1B, DECR1,
PJA2, S100P, GRB14, SETD5, RAB11FIP2, NFE2L1, SCN5A, RPS6KA2, ACTC1, SLC50A1, DNAJC12, ZNF23, INPP1, MTO1, MAFF, CTF1, IGF2BP2, GBE1, PLEKHA4, NGLY1, TMEM39A, LIAS, MT1F, CTBS, ANO1,
ZBTB38, USO1, WHR1, P3H1, GNG12, MBD5, CDCP1, PADI2, SLC75A1, CSRNP2, NFKBIB, SLC6A9, NCSTN, SEMA3B, BDKRB2, KCNS1, MAPK6, SPAG4, NGF, ADGRG1, SERP1, RABGEF1, ZNF410, TNFRSF12A, SYT1,
PLCB4, MICALL1, APOLD1, STX18, UAP1, NMRK1, NUP58, SMG5, TNNC2, SLC2A10, IQSEC2, PDGFA, NGRN, AMPH, SNAPC2, PRDM8, SEC63, PPCDC, IDUA, PRSS3, TIPARP, CA6, RHOF, TARS1, IFNA13,
CXCL8, TAGLN3, LOC127933115, TRIP12, STUB1, PLAUR, BTG1, SLC35B1, SLC12A5, RBCK1, MKNK2, GCC2, SNCB, CSGALNACT2, GAA, PPP1R15A, MZT2B, GRM3, GABARAPL1, NOS1AP, PDE6G, ZNF281, SERPINB8, CRAT, RNF41,
MNAT1, RASAL1, CCSER2, LPAR1, AKTIP, ERCC1, TNIP1, STYXL1, ARMCX3, SSR2, UNC5B, CYP27B1, RTCA, PHF21A, TM9SF3, TSPAN5, IRS1, GLRX2, HOMER1, RAB3IL1, HDLBP, CNGA1, DMWD, NDUFS2, LMO4,
CDK17, CSGALNACT1, KMT5B, APLNR, ITPRID2, IL3RA, ABCG1, NBAS, SERPINA3, FBN2, MT1M, LYRM1, IER2, KIZ, CCS, GRIN2C, DYNC1LI2, CTAGE8, IL1RAPL1, WDR41, MBD1, RNF103, MTIF2, UNC13D, P4HB,
TRIM2, NTRK2, DYRK4, CREB3L2, PAIP2B, PDE1A, INHBB, RGS7, BUD31, DENND2A, MYL11, GLG1, SYNE3, TNNI1, MMP1, ADAM9, APOBEC2, PENK, SYN1, APOD, TRPA1, AMZ2, HSD3B2, GADD45A, SCCPDH,
EREG, KIFC3, CLTCL1, HSPB6, HSPBAP1, ARHGAP29, CCT6B, SYNGR4, NDEL1, INTS6, AVEN, SMOX, BCL10, MT1G, ZNF862, SLC6A11, KYAT3, ZCWPW1, FUT8, TXNDC15, HAL, ENOX1, NSUN3, HGD, ZNF358,
SLC22A17, ATXN1, SCG5, ST6GALNAC2, RIOK2, DLGAP3, RWDD2B, SV2B, CLCF1, SLC38A1, KATNA1, EP300, ARHGAP5, EFHC1, PDE1C, RUNDC3A, RAB13, NFATC4, B3GNT3, ZNF638, DUSP6, MYL4, ACADVL, WHRN, ADM,
SLC67A1, LGALS1, GOLGB1, MEF2D, ECI1, CYP39A1, EPS8, BIRC2, IGFBP4, DUSP5, CDK19, NME7, FAM114A1, KRT33B, ATP4A, PTX3, MPST, ECM1, PLA2G4C, HSP90B1, PRSS2, IL11, RTN2, PHYHIP, COL5A2,
PLPP3, AGTPBP1, QSOX1, IFT88, ACVR1, HKDC1, PORCN, OXCT2, NCK2, VGLL4, FOSB, CHGB, ARL8B, BCORL1, ALDH2, MAP4K4, DACH1, PARP6, NAT9, TMEM47, SEL1L3, USP3, NT5M, TTC17, EFEMP2,
POPDC3, C6orf89, LETMD1, CNOT7, FSTL1, GHITM, TMEM59, YY1AP1, TSTD1, SNX6, RDH16, PIGK, GABRB1, OLAH, VWF, ZC3H15, WNT11, S100A12, MYL6B, HBG1, CABYR, MZT2A, PRKACB, ARID3B, GABRA1,
LPGAT1, LRP10, MUC13, CBX4, PXDC1, PSD3, ZBTB20, EIF4G3, ANGPTL4, NHLH1, NSG2, PAPPA, AKAP3, ISG20, PCSK1, KRT9, SPG11, EMC9, FOXO4, ATP11B, DRAP1, GCLM, ARID3A, FNDC3B, CAPRIN2,
MRPL30, TFB1M, PTPN4, PAMR1, CRELD2, ALG5, TRAF5, EML2, SMR3B, PRKRA, SNAPC1, TNP1, EIF1, CEBPD, PPIE, PGM3, DNAL4, OR51E2, RIOK3, GMFG, CYP11B2, KCNN3, GGPS1, ELF5, SRP54,
SEZ6L2, SEMA5A, WBP1L, TALDO1, ERP29, ADGRG3, HDAC4, SLC1A2, XPC, IFI35, ALOXE3, CANT1, SLC6A7, ABI2, VEGFA, CAV3, MYL1, CEP63, SRPK3, MYOZ1, TPBG, PRND, WDR19, RAP1GAP, HSD17B2,
TGM5, ATXN3, ASB8, TPD52L1, DHRS7, SHC1, ZNF778, HSPA5, KCNA2, BCL2L13, ERBIN, MNT, SNAI1, WSCD1, TNIK, RNF24, MKRN1, SMPD3, HSF4, CRBN, DNAJB14, GRIA2, MPPED1, SPAG7, EZH2,
AQP2, SLC1A5, UFL1, SAGE1, PRR16, ASAP2, ACTR6, SLC39A14, PKNOX2, COPB1, MT1H, THYN1, CRELD1, KLHDC4, EPS8L3, OS9, THBS4, PPARG, BRAF, WDR13, CCL3L3, TFF2, FIBP, NAV3, CRISPLD2,
LAMC2, PLCD1, GNG11, DUSP13A, TXLNA, TMEM260, NQO1, ATP9B, TMCC2, SPTAN1, TRIM8, ZNF419, KLHL9, LCMT1, PLPPR4, CST2, TERF2, TOM1, LHFPL2, TRIOBP, NFU1, NPDC1

Decreased expression (781):
MSMO1, OAT, HMGCS1, COG7, TCTA, UQCR10, MCM3, PCNA, NSDHL, FEN1, TARBP1, DCK, TMEM109, HSPA8, NUP85, MCM6, STMN1, INSIG1, HSPB1, MCM4, C1QBP, IDI1, TRIP13, MCM10, ASF1B,
KIF20A, CDK1, NT5DC2, PUF60, ELAC2, GINS2, CCNA2, SRSF2, CHAF1A, DNMT1, RFC3, ERCC6L, BAG3, RPA3, NUSAP1, MCM7, ADH5, BZW2, NUP160, PARP1, DHCR24, MCM5, DHFR, FOXM1, GINS1,
SUV39H1, GTF3C2, CD58, POLR2L, PAFAH1B3, AKT1, POLA2, MYBL2, CDC20, MSH2, GDE1, PSRC1, PRPF4, SLC2A6, NLRP2B, CRYZ, TIMELESS, GINS3, PGRMC1, MAD2L1, CCNF, HSPE1, TK1, UNG, G3BP1,
BIRC5, HMG20B, SNRNP25, SH3D19, ADI1, ADRB2, RBM14-RBM4, SESN1, KIF11, POLE3, NUP62, DDX39A, WDR77, B4GAT1, CYCS, ZDHHC6, ZNF813, PAGR1, UBR7, LAS1L, UXT, THEM6, DNAAF5, LRIG1, SQLE,
PRR15L, HMGCR, CCNB1, JPT2, COMMD9, UBE3C, PFAS, S100A4, KIF18B, POLR3K, RRM1, AURKB, HTD2, HAT1, NASP, MRPS7, MRS2, CPNE3, GRWD1, MRPL12, DNAJA1, COPS7B, TSPAN6, DUT, POLR2K,
MSH6, DHX9, RRM2, CCDC86, CETN2, TCERG1, CENPI, NCAPH, TMEM50A, TMX1, ACYP1, TRAPPC3, SNRPA, FXN, HSPA1A, PYDC1, RFC5, DCTPP1, PSMD3, UBAP2L, KBTBD4, TUBA1B, ELOVL6, SRSF3, PGAM4,
NDUFA8, NELFCD, GPD1L, RFX5, TUBB6, HNRNPA2B1, FASTKD3, ALDOC, GEMIN4, POP5, PYCR3, NEIL3, GLO1, PTGER4, SPIN2B, UBAC1, ELP5, ORC6, COX16, DROSHA, ZNF557, LSM3, RBM12, POLA1, FN3KRP,
CDC45, WDCP, HNRNPAB, AKAP8, OIP5, CYP51A1, ZNF274, HOXA5, KCTD12, MICA, PRPF31, IRAK1, LMBR1, DBR1, LAPTM4B, MCMBP, NAGPA, CDC6, SUMO2, BRCA1, SS18L2, ARHGAP11A, NCAPD3, GTF3C4, STARD7,
DSN1, GGA3, FASTKD5, SNRPE, NCAPG2, ATRIP, CLN6, GTF2A2, FUS, DCTN5, RAD51AP1, SAP30L, RBMX, NDUFS3, ZWINT, NSMCE4A, APEX1, PRP4K, MRPL16, RPIA, CENPM, POLR1A, SLC61A1, ATAD2, NDUFA1,
MGA, TMEM14A, CDC25A, CROT, ACACA, MCM9, MGAT4A, CLN5, ABHD11, DEXI, SKP1, UBE2G2, HACD3, CCT5, PSMA2, SNRNP40, RPUSD2, LSM6, SPC25, PGK1, SLC25A5, TRMT2B, PRPS1L1, VAMP3, CHCHD7,
QRICH1, TUBB, BID, TMPO, E2F8, SDHAF3, MYBBP1A, TIMM8A, XRCC5, NDUFB6, SIGMAR1, NDRG3, YWHAH, RRS1, ATXN7L1, SRRT, DSCC1, WDR76, CDK2, PRC1, NUP107, DHCR7, SNRPD2, DBF4, GGA2,
POLR2H, SZRD1, LSM5, UBE2C, AUNIP, NCLN, CCNE2, PCNT, CDCA3, GMNN, CCND3, HNRNPF, YJU2, NUBP2, PWP2, SYPL1, SLC25A13, VMP1, HIPK3, ATP5MC3, ALDH1B1, HNRNPR, CLEC7A, CHAF1B, KRT13,
COX7B, LCMT2, HMGN2, DFFB, NAGA, HOXA4, DDX23, MSN, NAP1L4, GPAA1, BACE2, PSMA3, THOP1, OPA3, TFDP1, SRSF1, YKT6, DTL, UMPS, TOMM22, EIF4E, METTL16, MVD, KDM1A, SNRPA1,
RTL10, PLK4, ANP32A, H2AX, SCRIB, ENY2, SOD1, HSP90AB1, SEPHS1, DNM1, AMDHD2, TUBA1C, KIF22, SLC25A10, SHPK, EIF4G1, CDCA4, ESRP2, MREG, LOC124905557, CAPRIN1, GEMIN6, DDX19A, VRK1, FGFR3,
ICE1, BRIX1, APEH, HDAC2, LARS2, CKAP2, YARS2, PSMB3, TOMM6, SLC46A3, TUBB4B, ZNF207, ANAPC15, KIF4A, ACLY, VDAC3, TFAM, HSD17B7, ITGB6, SUMO4, FCER1A, GALNT2, VPS26C, NPLOC4, PRPF6,
RBMS1, CENPX, RUSC1, BICD2, BORCS8, PRKDC, RHOT2, SHQ1, RBL1, FIRRM, PLK1, ERH, PRCC, HMGB2, NUP205, TUBA1A, MVP, CD47, MICB, TMCO1, ZMYM1, RGS2, PGM1, NOL11, PRRG4,
LIN9, SPON1, SOCS5, NUDT1, GRHL2, BORA, RTF1, XPNPEP3, TRAPPC2, SPPL2A, XPO1, CDT1, CPPED1, MTMR12, PRKCD, RIC8A, G3BP2, SCML1, ZNF180, CSTF2, NUP153, FGFBP1, E2F1, CHEK1, ATP6V0E1,
POLK, SNRPD3, FKBP15, TRAP1, MRPL44, PPP1R8, PIK3R4, PTBP1, NCS1, HNRNPH2, KRT14, LMNB1, INTS9, RYK, SNRPB, NAT10, HNRNPD, FKBP5, CIAPIN1, HDAC3, TMEM9B, GALP, SUV39H2, RFC2, POLR2C,
FZD4, SETMAR, GPD2, DEF8, DOLK, PLEKHJ1, ZFYVE21, ANXA2, ZC3HAV1, KDM3B, MRPS2, EHMT2, HNRNPA3, RIOX1, MAP3K6, SNRPC, H2AZ1, DCLRE1B, SH3GLB2, LOC128966601, CDCA8, COA4, PRPF19, TMEM259, CTDP1,
ASB6, ZFX, TTLL12, TRMT61B, MYCBP, MRPS34, MOCS3, PCLAF, GLRX5, TRMT112, NUP93, CALM2, ECD, MAPK1, GYS1, CYB561D2, NFYA, SLC1A3, EED, ZNF273, METTL3, TOPORS, RSU1, PGC, TRIM32,
EXOSC2, REEP5, RRP1B, CLN3, DLGAP5, MKI67, TARDBP, DEAF1, RMI1, ATAD5, ELOC, RPP38, PAICS, CENPN, EXOSC4, UFD1, FAM32A, DAG1, RBBP4, CCN3, PXMP4, PBK, SLC10A3, CBX1, CDC23,
LRRC40, CS, UBE2L3, TGIF2, HSPA14, WDR6, PAQR4, PSME3, ATP5MC1, ALG8, TSPAN3, HERC2, CDK4, TCOF1, PMPCA, ZNF318, PDCL, BCAP31, CD320, SRRM1, SEM1, MTAP, ARRB1, PLEKHA2, SERPINB3,
IREB2, BCL7C, ZNF512B, CD207, GPR88, CFAP20, COLGALT1, MPZL2, TMEM115, MDH1, DPYD, HADH, PPP4R3B, DNAJB1, ABT1, AREL1, ZNF85, MOB1A, ZNF195, DDX11, RFWD3, RAB27A, BUB3, KPNA2, HNRNPM,
AGO1, FOXRED2, PRR5, KIF23, RBM38, CALM3, SAMHD1, WRAP53, NMU, QPRT, RAD54L, SNX10, RPL23, BRCC3, DHX29, TMSB10, CRY2, SMNDC1, CBFB, RPS6KB1, TRIM52, MAZ, CKS2, TBC1D10C, MARCHF1,
WDHD1, ZNF675, PAXIP1, FANCI, POMK, SNRPF, SERF1A, COQ7, SCML2, MRPL20, GAR1, AMACR, NDUFAF7, MRM2, TTI1, FADD, EPM2AIP1, LOC102724594, CDKAL1, EPN3, TRMT5, HYAL2, MTHFD1, LOC124907090, ATP5MF,
SLC25A1, EGLN1, TIMM13, HACD2, USP22, SYTL2, P2RY6, PNPO, VANGL1, NDNF, PRMT2, NDUFS6, DARS2, UCKL1, ARL2BP, CBX3, CPSF6, SCGB1D1, PPIH, PIMREG, NUDT15, PTPRJ, PARPBP, TIMM23, TMEM164,
ENG, HSBP1, TPX2, DERL1, RABIF, TMEM106C, SINHCAF, PDSS1, PTTG1, FMR1, PPM1G, RRAGA, CD46, DUOX1, MRPL49, DNA2, TFCP2, SNCG, TGFBR1, EMP2, FANCA, NME4, SELENOT, PIN4, NOP10,
API5, PDHA1, CSTF1, NME1, NELFB, FDFT1, DAND5, SLC7A6, BPNT2, ICMT, MEN1, CBR1, ZNF174, POLD1, SMIM8, XRCC6, TMOD3, HAUS7, KCNA3, SPINK5, SDHA, UBIAD1, FGD2, DHX35, CCNB2,
EXOSC9, LGR4, GNPDA1, RAB5C, NDC1, LAMTOR5, MYC, HS3ST1, ERG28, KRT15, TMEM33, ATP5F1C, SNRPG, ADISSP, FBXO5, GAPVD1, GET3, NUP155, MRTO4, EPHX3, HELLS, GALNT11, RACGAP1, NAAA, NAA10,
ZNF107, HMGB3, TAX1BP3, DDB1, DNTTIP2, RPS6KA4, AIFM1, CLIC2, TMT1A, SUGCT, KLK8, SLC18A2, SFT2D2, DCAF16, CSE1L, MAT2B, HLF, EXO1, CHORDC1, PDHB, POLR1F, FRAT2, SCD, HIRIP3, VCP,
RABL6, YEATS4, B4GALT5, ZCCHC14, SHMT1, NUDT19, NDUFB3, NONO, SLC8B1, METTL2A, RACK1, MED17, UGT2A1, MCOLN1, THAP11, IARS2, PCYT1A, MS4A4A, ANKRD10, CYB5R3, PRR5L, CSNK1G2, MED21, WASHC5, LPCAT1,
RNF125, GRSF1, PHTF2, HAUS6, PSMB2, LBR

Gene set: CRCGN017_MCF10A.TP53.M_24H:H09
p-rosaniline.hcl 11.22 um perturbation at 24 h in MCF10A.TP53.M (Carcinogenome)
